Organism: Homo sapiens
Source: Enrichr library Sciplex Drug Perturbation Signatures 2025
Set type: genes differentially expressed after treatment with a drug or compound
Resource: https://jaspar.elixir.no/

Up-regulated or higher (499):
RASSF6, CTSA, NR3C1, CEP126, CHD9, ACACB, CEACAM6, TUFM, KCTD1, GIT2, CEP290, NCOA3, TP53I3, MAML2, DSCAM, SASH1, TNFAIP8, CAMK1D, TNS3, MLLT3, FRMD8, CD63, DNM1, PGM1, PLEC,
S100A10, CHKA, NEDD9, IMMP2L, TTC8, SLIT3, CORO1B, WWC1, GGT7, GOLIM4, NSD1, FBN2, ZDHHC9, STAT3, MYO10, RABGAP1L, KIAA0319, LEPROT, MYADM, SLC9A1, RPS5, ZFP36L1, CD151, NBEAL1, EGFR,
DCBLD1, SMIM29, CPLANE1, ZBED5, VMP1, STX12, SP3, NFIA, RSF1, PRKCSH, PHYKPL, DYNC1H1, IGFBP4, OS9, NDUFAF6, TNFRSF10B, ANXA4, GDF15, REV3L, SPATS2L, CUEDC1, CYB5B, TBC1D9, GCLM, PROCR,
MUSK, SEC63, UBAC2, CCND3, CEP85L, CYTH3, EPHX1, NLGN4Y, MDM2, LASP1, KDM5B, F5, LPP, ROCK2, RERE, AREG, ERN1, TOM1L2, PTPRG, CUX1, SGCD, SLC35F3, HDAC1, FRAS1, SRGAP2,
FARS2, POC1B, SKAP2, NAMPT, FA2H, EXOC4, MNX1, PTPRA, CDPF1, RPS27, AP1S3, SLC35B1, IDE, CDKL5, SMAD3, FXYD5, RHOT1, EPS8L2, PPME1, TGFB2, COL4A5, PTPRM, DUSP16, CPNE4, ELMO1,
ZFAND5, TJP1, PAPPA, SLC12A2, SOCS6, ZNF704, BASP1, TMOD3, OPA3, TIGAR, REST, PRKX, CYP20A1, ABCC4, TKT, PIK3C2A, RTN4RL2, PPFIBP1, NBEA, BICC1, TGFBR2, PRSS3, ACER2, ATAD2B, ZFX,
MAML3, RAB10, ERBIN, ARL15, HDAC8, GCNT3, MACF1, XPC, TMEM131, MYOF, ABLIM1, SEC62, TM4SF1, RGS20, PSME4, CDYL, CLU, RPTOR, HMGCS1, ITFG1, SLC35B2, BICRAL, TCP11L1, TFB1M, VCF1,
CUL4A, PCNX1, RPL35A, FGFR1, WDR1, TRERF1, GPC1, HKDC1, PHLDA3, RPS4Y1, ZBTB20, ENAH, MTOR, PRAG1, AHNAK2, LRP10, AFF1, PLCH1, MYO18A, ACYP2, BCL2L1, PLCL2, HNF1B, MLLT6, SYNRG,
TAPBP, NRCAM, XPR1, NFAT5, MPRIP, RNF215, ELF3, ZER1, TRIO, SWAP70, NOCT, TXNRD1, RNF111, EPB41L1, IGSF1, CACNA2D1, EXT1, TCF7L2, PRICKLE1, ATP8B1, BCAS3, WDR70, MYH9, AOPEP, PPARGC1A,
THSD4, SDC1, CYP4F3, IKBIP, RPS29, PPP3CA, DOCK4, ARID3A, MAP7, EPS15, RNF19A, CLPTM1, BMP1, COX6A1, ZSWIM6, PCLO, EPB41L4A, CRADD, MRTFA, GLIS3, SYT1, CTSD, WDR59, ANK3, ZNF346,
GTF2I, CXXC1, GNB1, PLA2G4A, ADAM17, APRT, CUL3, SCAF8, CPEB4, GNAQ, GDAP2, KDM3B, ACTN4, FOXRED2, MYO1B, PDGFD, SEPTIN11, POLL, GCNT2, ATOSA, DOCK5, PARD3B, PARD3, NTN4, PCDHB16,
DLG5, NIN, MAP3K8, MYEOV, ASAP1, GPC6, SH3GLB1, ADAM10, GRIN2B, ABTB3, ADCY9, EPB41, CYBC1, SLC2A6, ZNF586, VOPP1, HSPA4L, PTEN, SULT2B1, USP9X, ATP6AP1, GSK3B, WWP2, VPS53, LYPLAL1,
MATN2, UBE2H, RABAC1, CADM1, PUM1, ITGB1, ABI1, RFX7, FLNA, PPP2CB, ABCC1, FGD6, AHNAK, LRRC23, ALDH3B1, LDAH, STOM, BAX, ZMAT3, WDR27, LRPAP1, PDLIM5, DNMBP, FNBP1, TLN2,
PLD5, NOL8, EXOC6B, SEMA3A, RNF13, COX6B1, TRNT1, AKT3, MCFD2, S100A6, TNPO1, MAP3K7, CA12, ARHGAP18, RNF121, PACSIN2, MAP4K3, GNS, RPS8, SDK2, IRF2BP2, ITGB5, ARHGAP29, WWC3, RPL4,
CASK, FBXW11, MAP1B, CYFIP2, ECE1, APP, CDC42BPA, DIP2B, TBL1XR1, ASCC3, BICD1, DENND4A, SCARB2, ANXA2, DGKD, KYNU, GIPC1, GNAS, GMCL1, PTPRJ, SOS2, MANBA, RHOQ, AMIGO2, PCDH9,
ADAR, MVP, MSI2, CNNM2, CALR, IGF1R, RTN4, RNF220, SLC7A11, NPEPPS, RNF217, PPDPF, PTTG1IP, TM9SF3, MCU, NBAS, ABHD3, KATNBL1, FAT1, HUWE1, SLMAP, CNOT1, PDK4, TMCO1, MYO9B,
EIF3H, HSD17B14, UBN2, ATRX, POLR2J3, CMBL, HMG20A, UST, GOLPH3L, CPEB2, KRT8, EVI5, TNKS2, EPC2, ARHGAP24, ANKS1B, ALDH3A1, SPTLC2, HSP90B1, PCCA, LRRK1, RPL37A, PITPNM2, S100A4, FDXR,
NINJ1, SBF2, TAC4, BTBD9, MEIS2, KAT6B, MRPL13, TOP2B, SNX5, AGFG1, SCD, WWP1, RBM47, ACTR2, B4GALT5, SRC, PRTG, IFT122, ABTB2, SERINC5, ARL4C, DST, TRAM1, SUPT5H, EFNA5,
PRKD1, MLEC, NT5DC1, BCL9L, ANKRD11, RPL13A, DDB2, TMED10, TBC1D5, HERC4, NRP1, AKAP13, MTA3, AGO3, AKR1C2, PSMD8, LDLR, CAPN2, ARHGAP35, JUP, TTC7A, SLC41A2, TRIP4, ERC2, SRGAP1,
ADAM9, VPS72, PLXNB2, CMIP, WIPF2, CSNK1G3, NDFIP1, MAP4K4, KRT18, TOB1, TMEM205, STAT6, RPS19, ASB7, CDC42BPB, MAPKAPK2, MGRN1, PRP4K, ALDH1A1, FMNL2, PRSS23, SACK1H, ATXN10, ANKRD33B

Down-regulated or lower (500):
AATF, ABI2, ACACA, ADCY8, AFG2A, AGAP1, AGPAT3, AGR2, AHCYL1, AHI1, AK1, AKAP12, AKR1B10, AKR1C1, ALMS1, ANKRD17, ANKRD18A, ANKRD27, AP1G1, ARFGEF1, ARFGEF3, ARHGAP11B, ARHGAP26, ARHGAP5, ARHGEF28,
ARID1B, ARIH1, ARIH2, ARL6IP6, ARRB1, ASH1L, ASPH, ASPM, ASXL1, ATAD2, ATAD5, ATE1, ATL2, ATP13A3, AVPI1, AZIN1, B4GALT1, BAIAP2L1, BAZ1B, BAZ2A, BBX, BIRC6, BLTP2, BMPR2, BRCA1,
BRCA2, BRI3BP, BRIP1, BTAF1, BUB1, C2CD5, CACNA1D, CACUL1, CALU, CAMK2N1, CAMKMT, CATSPERB, CBX5, CCDC138, CCDC57, CCDC88A, CCNT1, CCNY, CD44, CD46, CD55, CDC27, CDC73, CDKAL1, CENPF,
CENPK, CEP128, CEP170, CEP89, CEP95, CERT1, CHCHD2, CHD4, CHD7, CKAP4, CKAP5, CLASP1, CLASP2, CLASRP, CLINT1, CLIP2, CMSS1, CNTN1, CNTNAP3B, COASY, COG7, COMMD1, CP, CPSF6, CSE1L,
CSNK2A2, CTBP2, CTDSPL2, CUL1, CYRIB, DAPK1, DBF4B, DCBLD2, DDX56, DEK, DENND1A, DENND5B, DFFA, DHDDS, DHX57, DIAPH3, DIS3L2, DLG1, DLGAP3, DLGAP5, DMXL2, DNA2, DOCK9, DTNB, EBF1,
ECI1, ECPAS, ECT2, EEF1D, EFTUD2, EGLN1, EHBP1, EIF4B, EIF4G1, ELF2, ELOVL5, EML4, EMP2, ENOSF1, EPB41L2, EPN2, ERMP1, ESF1, ETHE1, FAF1, FAM161A, FANCA, FANCI, FANCL, FBL,
FCGBP, FDPS, FIGN, FN1, FOSL1, FOXJ3, FTH1, GAPDH, GART, GATAD2B, GDNF, GEN1, GIGYF2, GNPDA1, GOLM1, GOSR1, GPATCH8, GPCPD1, GPHN, GPRC5A, GPRIN3, GRB2, H3-3B, H4C3, HDGFL3,
HEATR1, HELLS, HERC1, HIF1A, HIP1, HJURP, HLCS, HNRNPC, HNRNPUL1, HSP90AA1, HSPD1, IBTK, IGF2BP3, IGFBP3, INVS, IPO9, IRS2, ITCH, ITGA6, JMJD1C, JPT1, KANSL1, KDM2A, KHDC4, KHDRBS1,
KIAA1958, KIF11, KIF18A, KIF18B, KIF21A, KIF2A, KIF3B, KIF4A, KLF5, KMT2A, KMT2C, KMT5B, KNL1, KNTC1, KPNA4, KPNA6, KPNB1, KRT81, LAMB1, LARS1, LDHA, LDHB, LGR4, LIN9, LMNB1,
LOC112694756, LPGAT1, LRCH3, LRIF1, LRP8, LSM14A, LUC7L3, MAP3K20, MAP3K21, MAPK1IP1L, MAPK8, MBTD1, MCM10, MCM4, MCM8, MED13, MED24, MEF2A, MELK, MGST1, MGST3, MICAL3, MIS18BP1, MKI67, MKLN1,
MLLT10, MLPH, MMS22L, MPHOSPH9, MPZL1, MRPS11, MRPS27, MTERF4, MTUS1, MUC5AC, MUC5B, MYO19, MYO1D, NAP1L1, NCAPD2, NCAPG2, NCKAP5, NCOA1, NCOR1, NDUFAF2, NECTIN2, NEO1, NFATC2IP, NFE2L2, NFX1,
NGLY1, NHSL1, NIPA1, NMT1, NOP58, NOSTRIN, NPAS2, NPLOC4, NQO1, NR6A1, NRG1, NSD2, NT5C2, NUCKS1, NUP107, NUP153, NUP160, NUP214, NUP93, ODR4, OPHN1, OSBPL10, PABPC1, PAFAH1B1, PAQR5,
PARPBP, PATJ, PDE10A, PDE4B, PDE8A, PDIA4, PGK1, PHC3, PHGDH, PHIP, PIKFYVE, PITPNA, PKM, PKP4, PLEKHA6, PLEKHA7, PLEKHH2, PM20D1, PMEPA1, POLA1, POLR1A, POLR1B, PPM1G, PPP1R9A, PPP2R3C,
PRC1, PRDX1, PRKCA, PRKDC, PRPF40B, PRR11, PRRC2B, PSD3, PSEN1, PSMA3, PSMA7, PSME3IP1, PSMF1, PTBP3, PTGS2, PTK2, PTPN12, PUM2, R3HDM1, RAD18, RAD51B, RAI1, RALGAPA2, RAP1B, RAPH1,
RBBP4, RBL1, RBM14-RBM4, RBM3, RBM39, RBM6, RFWD3, RFX2, RHPN2, RICTOR, RNF138, RNF213, RNF216, RNF34, RNF38, RPL12, RPL28, RPL29, RPL32, RPL38, RPL8, RPS17, RPS2, RPS23, RPS6KB1,
RRBP1, RREB1, RSBN1L, RSRC1, RTN3, RUFY1, SAE1, SCAF11, SCFD1, SDCCAG8, SEC13, SEC24B, SEPTIN6, SERPINA2, SERPINE1, SESTD1, SET, SF3B2, SFSWAP, SGMS1, SGO2, SIN3A, SIPA1L1, SLA2, SLC1A5,
SLC20A2, SLC22A3, SLC23A1, SLC25A37, SLC2A13, SLC30A5, SLC35B4, SLC38A2, SLC3A2, SLC4A7, SMAD2, SMARCC1, SMC3, SMC4, SMC6, SMG1, SMG6, SMIM44, SND1, SNRPB, SNX4, SON, SOS1, SPATS2, SPG11,
SPIDR, SPRED2, SRBD1, SRRM2, SSR3, ST3GAL3, ST6GAL2, STAG2, STIL, SUPT16H, SYNE2, TACC1, TACC2, TAF15, TANC2, TANK, TAOK1, TAOK3, TASOR, TBC1D14, TBC1D16, TBC1D8, TBCD, TC2N, TCF12,
TEAD1, TESC, TFPI, THSD7A, TIMM50, TLK1, TMEM245, TMEM248, TMEM65, TMSB10, TOP2A, TOP3A, TPI1, TPM4, TPR, TPX2, TRAF3, TRAPPC12, TRIM28, TUBA1B, TUBB, TUT7, UBAP2, UBASH3B, UBE2L3,
UCHL1, URI1, USP32, USP34, USP37, VASP, VCP, VDAC1, VIM, VPS13A, VPS51, WAC, WDHD1, WDR62, WWOX, XPO1, XRCC5, YTHDC2, YWHAB, YWHAE, ZBTB1, ZBTB7A, ZMYM2, ZNF331, ZNF518A

Set: A549 HESPERADIN 10NM 24H
